# CPC006 MCF7 6H-pi 103 hydrochloride-11.1

Organism: Homo sapiens
Source: Enrichr library LINCS L1000 Chem Pert
Set type: genes differentially expressed after treatment with a drug or compound
Resource: https://clue.io/

Up-regulated or higher (60):
- INE1 (inactivation escape 1)
- TPI1 (triosephosphate isomerase 1)
- KHDRBS3 (KH RNA binding domain containing, signal transduction associated 3)
- KAT7 (lysine acetyltransferase 7)
- SPICE1 (spindle and centriole associated protein 1)
- DHX38 (DEAH-box helicase 38)
- CD44 (CD44 molecule (IN blood group))
- GOLGA2 (golgin A2)
- HIGD2A (HIG1 hypoxia inducible domain family member 2A)
- PRY (PTPN13 like Y-linked)
- PRPF18 (pre-mRNA processing factor 18)
- TCP11L1 (t-complex 11 like 1)
- GAR1 (GAR1 ribonucleoprotein)
- ARFGEF1 (ARF guanine nucleotide exchange factor 1)
- HAVCR1 (hepatitis A virus cellular receptor 1)
- AKAP13 (A-kinase anchoring protein 13)
- KRIT1 (KRIT1 ankyrin repeat containing)
- SYNE2 (spectrin repeat containing nuclear envelope protein 2)
- CEP76 (centrosomal protein 76)
- CAPN1 (calpain 1)
- GRIK1 (glutamate ionotropic receptor kainate type subunit 1)
- EBP (EBP cholestenol delta-isomerase)
- NPRL3 (NPR3 like, GATOR1 complex subunit)
- SLC27A3 (solute carrier family 27 member 3)
- BIRC2 (baculoviral IAP repeat containing 2)
- BCL7C (BAF chromatin remodeling complex subunit BCL7C)
- PKP3 (plakophilin 3)
- ITPR1 (inositol 1,4,5-trisphosphate receptor type 1)
- LHCGR (luteinizing hormone/choriogonadotropin receptor)
- PDLIM2 (PDZ and LIM domain 2)
- CAPN10 (calpain 10)
- IGFALS (insulin like growth factor binding protein acid labile subunit)
- ALPG (alkaline phosphatase, germ cell)
- NPEPL1 (aminopeptidase like 1)
- CYTH2 (cytohesin 2)
- CCNA2 (cyclin A2)
- TLCD3A (TLC domain containing 3A)
- PNP (purine nucleoside phosphorylase)
- CALU (calumenin)
- CLEC4A (C-type lectin domain family 4 member A)
- SORBS3 (sorbin and SH3 domain containing 3)
- GPER1 (G protein-coupled estrogen receptor 1)
- REEP4 (receptor accessory protein 4)
- PPY2P (pancreatic polypeptide 2, pseudogene)
- PPIA (peptidylprolyl isomerase A)
- ATP6V0C (ATPase H+ transporting V0 subunit c)
- PTPN21 (protein tyrosine phosphatase non-receptor type 21)
- HIGD1B (HIG1 hypoxia inducible domain family member 1B)
- DTNA (dystrobrevin alpha)
- ENTREP3 (endosomal transmembrane epsin interactor 3)
- GYG2 (glycogenin 2)
- SOX11 (SRY-box transcription factor 11)
- KIF22 (kinesin family member 22)
- DYNC1LI2 (dynein cytoplasmic 1 light intermediate chain 2)
- PRR14 (proline rich 14)
- ABI2 (abl interactor 2)
- EPOR (erythropoietin receptor)
- ADCYAP1 (adenylate cyclase activating polypeptide 1)
- SIGLEC8 (sialic acid binding Ig like lectin 8)
- RENBP (renin binding protein)

Down-regulated or lower (51):
ABHD2 AGFG2 AP1M2 APOC2 BHMT2 BNC2 BTD CA12 CADM4 CALM1 CAMK2A CAV1 CCL19 CCL8 CD22 CDC73 CEBPE CRYZL1 CYB561D2 CYLD DDX6 DNAJC1 DNAL4 EED EGFL6
EML3 EPO ESRRA GH1 GRIN2C HEBP1 HERC6 HLF HLTF HS3ST1 ICAM1 ICAM3 KIF5C KLHL21 LAMA3 LYN MELK NIPSNAP2 NOP14-AS1 NUSAP1 RIGI SESN1 SPEN TNFRSF4 TSPAN4
UBE3C
